Organism: Homo sapiens
Source: Enrichr library RNAseq Automatic GEO Signatures Human
Set type: genes differentially expressed between conditions of a GEO RNA-seq study

Up-regulated or higher (250):
ABC14-864958H18.2, ABCC3, AC002398.9, AC004556.1, AC005943.2, AC097374.2, AC145212.1, AC145212.2, AC240274.1, ACOX3, ACP2, ADCK5, AGAP9, AL354822.1, ALDH6A1, ALOX12, ANKRD16, AP1M1, AP2A1, APEH, ASCL2, ATF6B, ATP23, AURKA, B3GNT8,
BATF, BCOR, BOLA2, BRICD5, C11orf71, C1RL, C4B, CA2, CAPN1, CARD6, CBR1, CCDC144A, CCT3, CEP85, CETP, CHRNB1, CISH, CLU, CMTM1, COL18A1, COMMD3-BMI1, COQ8B, CORO7-PAM16, CPT1B, CRTAM,
CTD-2021K4.1, CTD-2574D22.6, CTD-3092A11.3, CTDSPL, CYB5D2, CYP4F22, CYTH4, DACH1, DCLRE1B, DCTN5, DDAH2, DDX11L10, DDX11L2, DPP3, DUS2, DUX4L50, DYNLRB1, EBLN2, ECH1, EXOSC4, F8A1, FAM20A, FAM234A, FARSA, FBH1,
FBXL8, FERMT3, FIZ1, FMC1-LUC7L2, FO538757.1, FUT7, GALNT6, GCNT1, GHDC, GMPPA, GNPAT, GOLPH3L, GP1BB, GPR82, GRAMD1A, GSR, GTF2H2C, GYG1, GYS1, H1-10, H1-2, H2BC12, H2BC21, H2BC4, H2BC8,
H4C5, HEMGN, HES2, HLA-DRB3, HNRNPUL2-BSCL2, HOMEZ, HSCB, HYAL1, ICAM3, ICAM5, IFT70B, IKBKE, IL27RA, ISY1-RAB43, ITGB1P1, ITGB2, ITGB5, ITPKC, KB-226F1.4, KCNIP2, KEAP1, KHK, KIF16B, KNSTRN, KRABD2,
LENG9, LINC03124, LPO, LY75-CD302, LYNX1, LYPD2, MARK2, MCAT, MDP1, MED11, MEX3B, MFNG, MRPL34, MRPL53, MVP, MYLK4, NBPF1, NBPF8, NCDN, NDUFA8, NLRX1, NPIPB11, NUDT14, NUDT7, NUTM2B,
ORAI3, PARP3, PCYT1B, PEAK3, PEX6, PI4KAP1, PIN4, PKP4, PLVAP, POLD4, POLL, POLR2L, POMZP3, PPP1CA, PPP1R18, PPP2R1A, PSMB10, PSMB9, PYM1, RABAC1, RET, RGS14, RHEBP2, RIMBP3C, RITA1,
RNF207, RP11-219A15.1, RP11-619A10.1, RP11-777B9.5, RPP25L, RPS6KA1, RRP1, RRP7A, RXYLT1, S1PR4, SAC3D1, SATB2, SDHAF1, SELL, SEPTIN5, SHMT1, SIGLEC14, SLC16A13, SLC25A1P5, SLC44A5, SMG5, SMG9, SMOX, SMUG1, SNAPIN,
SNX19, SPACDR, SPARC, STBD1, TANGO2, TBCK, TBX6, TCFL5, TEKT4P2, TFEB, THUMPD3, TLCD4-RWDD3, TM9SF1, TMEM187, TMEM256-PLSCR3, TMEM51, TMEM79, TMEM80, TMTC1, TNFSF12, TOMM34, TP53I11, TPRA1, TRADD, TREML1,
TREML2, TRGV5, TRIB3, TSPAN14, TTLL12, TXLNA, TXNL4B, UGDH, USE1, USP32P1, USP32P3, UTP14A, WASH3P, WDR18, XRCC1, ZC3H10, ZDHHC16, ZDHHC3, ZDHHC4, ZMAT5, ZNF100, ZNF112, ZNF213, ZNF557, ZNF780A

Down-regulated or lower (250):
NBPF20 TOPORS ARID4A MRM3 C1GALT1 DENND4A ZBTB6 TSN UMAD1 AC005154.8 TSPYL1 UHRF2 COL6A3 PHF5A NOX4 USP32P2 FAM133B CFAP263 CYP51A1 KLHL24 CSE1L CCDC144BP KCNC4 SHISA9 TMEM65
LRRC37A DYNLT1 EXOC8 PDE12 TARDBP RP11-767N6.2 YPEL4 SELENOI GPR146 PLEKHH2 RSF1 ATXN7 ZBTB11 F8A3 PDXDC2P NET1 TMEM45A GFPT1 TANGO6 MINDY3 WDR48 HERC5 HNRNPA3 CADM1 SLC1A2
NIM1K MASP1 RHBDL1 LGI1 MED6 SEC31B FGF11 MAPK8 STAM PHF3 MYH10 PRP4K AMY2B ZNF16 RNF103 KANSL2 FKBP14 RGPD6 MAIP1 DDX20 SELENOK SC5D TSPO2 PDIK1L PWP2
POTEC KLHL20 PNRC2 TPM3P9 NIPAL2 FRS2 GOLT1B CLIP4 CFL2 EED RP11-30L15.4 ARL17A NRDE2 RP11-274B21.1 KDM2B XCR1 NT5C3B PRDM6 CCDC80 SPATA20 CHORDC1 NAA15 INMT KBTBD2 STX1B
EPC2 ZNF350 FLRT2 WASL BRIX1 BZW1 SUCLG2 TIPARP B3GALT1 RPH3AL NSFP1 ITGB8 ZDHHC17 LRRC46 TMEM41B PDE3B CWC15 ZNF24 MED9 HLA-V TOE1 FOXO1 RP11-583F2.1 ZBTB21 TAF13
MOCS1 SS18 BBS2 SMIM22 MED21 NPIPP1 PTH2R TAS2R64P UBR2 ATF7IP POLR1C PHF10 NBPF11 PADI6 NFE2L2 AP1G1 MSH5 ATP6V1G2-DDX39B RSRC2 USP14 UTP23 DCN PCDHB1 ERO1B ZNF117
NR3C1 CYTIP COQ10B PDS5B PAX8 DHX36 PLPP2 DCP1A POLR3F IQCF3 SAG ATG5 BCL10 SEC24B FAM13B ARID2 AC110615.1 STX2 ZNF713 SDE2 CCBE1 CLP1 IRF1 SNRNP27 PTS
CLK1 LIN7C CDKN1B MRE11 SIAH1 MKLN1 ERMN S100B RPRD1B DDX10 XPO4 TIMM10B CSNK1G3 BANP NGDN ARIH1 PNRC1 ZNF589 MED30 TSC1 PTBP2 CTD-2010I16.1 GHR AKAP12 PLEKHA5
C11orf65 NEGR1 SNRPA1 RP11-274B21.3 RTCA TCP11L2 CCDC40 DDX47 SNIP1 CNTD1 CEACAM22P CRNKL1 INSYN1 SMAD5 HBP1 KATNAL2 GALM IFIT5 SLC25A26 TNXB ENOPH1 USP31 CTD-2192J16.17 ZNF551 DBNDD2
NUP107 IKZF5 CTDSPL2 C1orf52 HYPK BCLAF1 ETV3 PDZD8 HCG4B ZNF644 NBPF19 SMG8 BROX CHIC2 DNAJB9 PMAIP1 RBM7 FARS2 C19orf48P FBXO42 ENGASE CREBRF AVPI1 TRMT10C FBXO40

Set: Obesity-Associated Killer Deteriorates Energy GSE99068 1
Study: GSE99068
